Set: Responses Acetaminophen Hepatic Injury GSE111828 1
Species: Mus musculus
Database: Enrichr library RNAseq Automatic GEO Signatures Mouse
Study: GSE111828
Set type: genes differentially expressed between conditions of a GEO RNA-seq study

Up-regulated or higher (250):
Abcc1, Abi2, Abr, Ackr5, Adam17, Adam23, Adm, Aldh3b1, Amotl1, Ano6, Apaf1, Apcs, Apoa4, App, Arhgap1, Arhgap31, Arhgdia, Arhgef2, Armcx4, Arrb1, Atf7ip, Atp1b3, Atp2b2, Bin1, C2cd5,
Calu, Capn2, Capza1, Caskin2, Cbl, Cd300lb, Cd38, Cd63, Cd68, Cd86, Cd93, Cdc25a, Cdcp1, Cdh5, Cemip2, Chmp4c, Clca3a1, Cldn1, Clec4g, Clic1, Clip2, Cndp2, Cnksr3, Cnpy4, Coil,
Col4a1, Col4a2, Coro1a, Csf1, Cstb, Cttnbp2nl, Cxadr, Cxcl16, Cyp20a1, Cyp4f16, Cyth3, Dapk2, Dcaf7, Ddx39a, Dennd2b, Dlg4, Dnajc10, Dtx4, Dusp16, Dync1li2, Dynll1, Ecscr, Eftud2, Ehbp1l1, Ehd4,
Elmo1, Emilin1, Eml4, Esyt1, Etl4, Ets1, Fam167b, Fam177a2, Fat1, Fcgr2b, Flt4, Fmnl2, Fmnl3, Fndc4, Frzb, G6pdx, Gata4, Gga2, Gm10275, Gm5641, Gmeb1, Gnb1, Gnb4, Grk5, Gsta1,
Gtf3c5, Hapln4, Heatr5a, Heg1, Hhex, Hivep3, Hnrnpa1, Hnrnpc, Ifitm1, Ildr2, Ints2, Iqgap1, Itga5, Itpripl2, Itsn1, Jpt2, Kctd12, Kifc3, Kpnb1, Lamc1, Larp7, Lasp1, Lcn2, Leo1, Leprotl1,
Lgmn, Limk1, Lims1, Mageh1, Map1s, Map3k1, Marcks, Mcub, Med6, Mfap3, Mfge8, Micall2, Mob1a, Morf4l2, Msr1, Mtmr11, Myadm, Myef2, Myh9, Myo10, Ncf2, Nedd9, Nfkb2, Ngfr, Nid1,
Nod1, Nup205, Id3, Orm2, P2ry6, Pakap, Papss1, Pdgfrb, Pdlim1, Pea15a, Peak1, Pgd, Pim2, Pkm, Plek, Plekho2, Plpp1, Plxna1, Prcp, Pkd2, Psph, Ptprm, Pycr2, Rad9a, Rai14,
Ralb, Rap2b, Rel, Relb, Rgl1, Rhoj, Rps7, Rpusd4, S1pr1, Sdcbp, Sema6d, Septin11, Septin2, Sf3b3, Sgpl1, Sh2b2, Sirpa, Slamf9, Slc15a3, Slc18b1, Slc1a4, Slx4, Slx4ip, Smarcd1, Snapc1,
Snx12, Snx5, Snx6, Sorl1, Sptan1, Sptbn1, Sptlc2, Stip1, Stk10, Stra6l, Strada, Stx2, Svil, Tab1, Tacc1, Tagln2, Tanc1, Tars1, Tbc1d10b, Tead1, Tgm2, Tinagl1, Tjp2, Tlr1, Tmem268,
Tmem67, Tmpo, Tmprss2, Tnfaip2, Tnfrsf11b, Tnip1, Tpm1, Tra2a, Traf3, Treh, Trim2, Trim47, Tspan14, Tspan7, Tubb2a, Tubb5, Tubb6, Uba6, Vasp, Vat1, Ywhah, Zbtb45, Zfp251, Zfp449, Zmiz1

Down-regulated or lower (250):
Cyp2u1 Atg4d Mafb Pskh1 Pex6 Tmem42 Fndc1 Decr2 Inca1 Cox4i1 Shpk Spp2 Fcgrt Lad1 Oat Slc22a1 Pdilt Letm1 Vwa8 Pcsk4 Prkcz Gch1 Lrit2 A930033H14Rik Eva1a
Gpcpd1 Sp5 Trap1 Suclg1 Lrpprc Npr2 Dctn3 Pex14 Abcb4 Ddx46 Rhbdd3 Aldh9a1 Rcl1 Rbks Il12rb1 Lipg Sytl1 Kcnk5 Acad8 Bcas3 Csrp3 Acaa1a E030037K01Rik Sugct St3gal3
Nr1i2 Acads Actr8 Slc5a6 Stbd1 Sec22c Aadat Dedd2 Apoa2 BC024139 Foxo3 Mup-ps16 Klf1 Gba2 Igfbp4 Gys2 Atp6v0c-ps2 Coq9 Gm8730 Slc27a2 Eno1b Azin2 Cyp2c67 Ndufb9 Slc6a16
Smpd2 Ndufa1 Rpl3-ps1 Tlr5 Setd4 Ciart Zfp385b Uqcrfs1 Wnk4 Abcb8 Kif26b Selenoo Mup-ps20 Abcb6 Ubl7 Prkacb Cox7c Mlycd Ndufv1 Pck1 Rdh7 Chchd2l2 Adgrv1 Capn10 Trak1
Ces4a Cblc Ces3b Aldh2 Brap Rhbg Nkd1 Cyth1 Por Slc2a5 Hint2 Pkdrej Whamm Hook2 Cyp2c39 Optn Gna12 Txnrd3 Ugt2b38 Mrps5 Pja1 Hopx Tle1 Rps3a2 Tex264
Scp2 Pdha1 Phyh Ppargc1b Gm8210 Hectd3 Aamp Gm13194 Tspan12 Acot12 Lifr Coasy Cryz Ndufs1 Mettl26 9430038I01Rik Kcnk10 Zfand2b Ptdss1 Mettl27 Ctse Idh3g C8g 4833420G17Rik Timm17b
Cyp4f13 Hmgcl Pim3 Coq10a Tbc1d10a Ndufb5 Neil2 Rab43 Shld1 Mme Cyp4a12b Uqcc5 Tmem134 Rgs16 Adcy6 Slc25a34 Stard10 Pptc7 Tgds Gne Pccb Tob2 Fgfrl1 Bckdha Pttg1
Ap4m1 Tmem220 Cox6c Timm17a Clpb Timm44 Bri3 Uqcc1 Mrps18a Dis3l2 Avil Uqcr11 Ugt3a1 Sh2b1 Alas2 Idh3b Wdr45 Apoo Cpt1a Surf1 Gm38392 Mup-ps13 Cabin1 Pdcd6 Wdtc1
Slc17a5 Dio1 Uqcrc1 Cox6a1 Rbfa Cfap36 Gatb Fabp1 Mecr Lgr5 Coxfa4 Lhpp Acad12 Tbc1d17 Wipf3 Pdp2 Acsf2 Mn1 Ndufa10 Acp6 Cib2 Abhd3 Epm2a Slc25a10 Ttc7b
Farp2 Glul Mtor Slc22a3 Gm13841 Ncoa4-ps Aldh3a2 Slc1a2 Mup5 Akr7a5 Fads2 Grem2 Cyp2c38 Cox7a2 Ppp1r37 Abhd18 Tmem143 Il15ra Zbtb48 Dmac2 Dym Narf Aox1 Fitm1 Mtfr1l
